Gene set: CPC019 VCAP 24H-BRD-K65904652-10.0
Species: Homo sapiens
Database: Enrichr library LINCS L1000 Chem Pert
Set type: genes differentially expressed after treatment with a drug or compound
Resource: https://clue.io/

Up-regulated or higher (132):
CD209 AKT1 ADCY9 BCAP29 GART CCR3 C2orf72 AOX1 CDC45 GRIK1 CLPP ANKRD12 ACTB DACT1 BMP1 SKIC2 MEIS3P1 CREBBP APIP ARTN MTCL1 MAPKAPK5 ADAR INF2 CASP6
CLCN4 GYS1 ALDH3B1 KAT6A ANGEL2 H2BC8 C2orf68 CAPN1 PLS1 ARID4B SMARCA4 SPACA9 CANX ASF1A PKP3 ADH5 ETF1 H4C4 ATN1 ITCH GATA2 ALG12 EFR3B CALM1 ASB4
CDHR1 ZWINT BMAL1 STX1A AGPAT4 CRYGA WASHC3 MLLT11 CD55 AKAP13 CCDC144A SNX6 ETAA1 DPM2 CACTIN ADCYAP1 OXCT1 CACNA1C EP300 MTMR7 CST8 AKT3 PAK4 ASCC3 CYLD
C5 KAT8 RETREG2 BLOC1S1 SYNGR3 ARHGEF3 CAPRIN1 FAM182B ZWILCH GAR1 TMEM97 CREB3L1 IQGAP1 NCR3 MNAT1 ATG9A BLK CALHM2 CYP2A7 C2 FOXG1 DLGAP1 ALPK1 CACNA1I GPER1
ING1 ARHGAP33 HADHB GPRASP3 ASPN CENPN ERG CFI CASP10 HDGFL3 ESR1 CBLL1 GABRR2 LHCGR NBR1 ENTREP3 CRYGB AP3S2 CREB1 CGGBP1 CDKN2D CASKIN2 PSMB10 ACO2 CFH
ANGPT2 GAPDH CTF1 CD8B APOE EIF1AX CCNA2

Down-regulated or lower (61):
CHRNA4, IGFBP2, GUCY1A2, DKFZP434A062, PSMG1, COX5B, CUL9, KIF18B, ADAMTS6, ATP2B2, NR4A3, DLEC1, GPX2, C7, ABHD6, IFNGR1, IDUA, ADGRE3, PPWD1, SMNDC1, HSPG2, TBC1D16, OGFRL1, CEP43, ALOX12,
CALU, TAF6, H2AC4, CPNE6, ATP5F1C, NPAS2, HLA-DQB1, FKBP4, PRKACA, GABPB1, NOX4, MMP19, IPO7, NPM3, IKBKE, EED, HLA-DRA, BLMH, DPP6, TUBB6, PDIA6, ARL1, IFFO1, GRAMD4, ATP6V1E1,
PRAMEF12, COX6A1, ANKEF1, FGF18, MYH7, HTR2C, CTTN, HNRNPH3, H2AC6, CPOX, PRAMEF11
